# CRCGN014_HEPG2_3H:P04

Organism: Homo sapiens
Source: Harmonizome dataset Carcinogenome Chemical Perturbation Carcinogenicity Signatures
Set type: small molecule perturbation
Association: gene-small molecule perturbation associations by differential expression of gene following small molecule perturbation
Measurement: gene expression by L1000 assay

disulfiram 40.0 um perturbation at 3 h in HEPG2 (Carcinogenome)

Increased expression (106):
- DDIT4 (DNA damage inducible transcript 4)
- HSPA1A (heat shock protein family A (Hsp70) member 1A)
- BAG3 (BAG cochaperone 3)
- EGR1 (early growth response 1)
- HMOX1 (heme oxygenase 1)
- UBQLN2 (ubiquilin 2)
- DNAJB1 (DnaJ heat shock protein family (Hsp40) member B1)
- FOSL1 (FOS like 1, AP-1 transcription factor subunit)
- FOS (Fos proto-oncogene, AP-1 transcription factor subunit)
- FRS2 (fibroblast growth factor receptor substrate 2)
- JUN (Jun proto-oncogene, AP-1 transcription factor subunit)
- H2BC12 (H2B clustered histone 12)
- GADD45B (growth arrest and DNA damage inducible beta)
- CGRRF1 (cell growth regulator with ring finger domain 1)
- HSPA1B (heat shock protein family A (Hsp70) member 1B)
- SYNGAP1 (synaptic Ras GTPase activating protein 1)
- KIFBP (kinesin family binding protein)
- LPAR2 (lysophosphatidic acid receptor 2)
- CDK7 (cyclin dependent kinase 7)
- HSPA6 (heat shock protein family A (Hsp70) member 6)
- CCNF (cyclin F)
- ADGRE5 (adhesion G protein-coupled receptor E5)
- NOTCH1 (notch receptor 1)
- PMAIP1 (phorbol-12-myristate-13-acetate-induced protein 1)
- PNKP (polynucleotide kinase 3'-phosphatase)
- IER2 (immediate early response 2)
- PPP1R15A (protein phosphatase 1 regulatory subunit 15A)
- CCL2 (C-C motif chemokine ligand 2)
- JMJD6 (jumonji domain containing 6, arginine demethylase and lysine hydroxylase)
- ANKRD10 (ankyrin repeat domain 10)
- RELB (RELB proto-oncogene, NF-kB subunit)
- CNPY3 (canopy FGF signaling regulator 3)
- EVL (Enah/Vasp-like)
- USPL1 (ubiquitin specific peptidase like 1)
- KDM3A (lysine demethylase 3A)
- HSPH1 (heat shock protein family H (Hsp110) member 1)
- RNMT (RNA guanine-7 methyltransferase)
- ZFP36 (ZFP36 zinc finger CCCH-type)
- PTK2 (protein tyrosine kinase 2)
- HSPB1 (heat shock protein family B (small) member 1)
- CLPX (caseinolytic mitochondrial matrix peptidase chaperone subunit X)
- KIF20A (kinesin family member 20A)
- LOC128125814 (uncharacterized LOC128125814)
- TBP (TATA-box binding protein)
- DNAJB2 (DnaJ heat shock protein family (Hsp40) member B2)
- PLS1 (plastin 1)
- DNAJA1 (DnaJ heat shock protein family (Hsp40) member A1)
- MAFF (MAF bZIP transcription factor F)
- DDX10 (DEAD-box helicase 10)
- DNM1L (dynamin 1L)
- NUP58 (nucleoporin 58)
- CYCS (cytochrome c, somatic)
- BBC3 (BCL2 binding component 3)
- ATF3 (activating transcription factor 3)
- ZNF12 (zinc finger protein 12)
- TRIB1 (tribbles pseudokinase 1)
- FOXJ3 (forkhead box J3)
- SKIC8 (SKI8 subunit of superkiller complex)
- CHAC1 (ChaC glutathione specific gamma-glutamylcyclotransferase 1)
- SNX7 (sorting nexin 7)
- CDK6 (cyclin dependent kinase 6)
- GSTZ1 (glutathione S-transferase zeta 1)
- EZH2 (enhancer of zeste 2 polycomb repressive complex 2 subunit)
- CXCL2 (C-X-C motif chemokine ligand 2)
- GTF2B (general transcription factor IIB)
- MAP3K14 (mitogen-activated protein kinase kinase kinase 14)
- EFL1 (elongation factor like GTPase 1)
- IER5 (immediate early response 5)
- EGR3 (early growth response 3)
- ZBTB35 (zinc finger and BTB domain containing 35)
- TCF15 (transcription factor 15)
- C1QA (complement C1q A chain)
- PLK3 (polo like kinase 3)
- COL4A1 (collagen type IV alpha 1 chain)
- SBNO1 (strawberry notch homolog 1)
- CEP76 (centrosomal protein 76)
- SNAPC2 (small nuclear RNA activating complex polypeptide 2)
- DIPK1A (divergent protein kinase domain 1A)
- HSPD1 (heat shock protein family D (Hsp60) member 1)
- INPP1 (inositol polyphosphate-1-phosphatase)
- NUDT9 (nudix hydrolase 9)
- BZW2 (basic leucine zipper and W2 domains 2)
- TNFSF9 (TNF superfamily member 9)
- SERPINH1 (serpin family H member 1)
- IKZF1 (IKAROS family zinc finger 1)
- DUSP2 (dual specificity phosphatase 2)
- TRAF6 (TNF receptor associated factor 6)
- MKNK1 (MAPK interacting serine/threonine kinase 1)
- NRBP1 (nuclear receptor binding protein 1)
- GUSB (glucuronidase beta)
- CLK3 (CDC like kinase 3)
- KDM7A (lysine demethylase 7A)
- NT5DC3 (5'-nucleotidase domain containing 3)
- PRKCG (protein kinase C gamma)
- FOSB (FosB proto-oncogene, AP-1 transcription factor subunit)
- RALGDS (ral guanine nucleotide dissociation stimulator)
- CDC42EP4 (CDC42 effector protein 4)
- RSRC2 (arginine and serine rich coiled-coil 2)
- IFRD1 (interferon related developmental regulator 1)
- FIS1 (fission, mitochondrial 1)
- TSC22D3 (TSC22 domain family member 3)
- SIRT1 (sirtuin 1)
- ZNF202 (zinc finger protein 202)
- HINFP (histone H4 transcription factor)
- ALKBH1 (alkB homolog 1, histone H2A dioxygenase)
- ILK (integrin linked kinase)

Decreased expression (103):
PPP2R3C, COG7, ETFB, ADI1, HAT1, TSEN2, GLOD4, TRAP1, ARID5B, TARBP1, VAT1, GOLT1B, SLC35F2, PCCB, UGDH, SNX11, TCEAL4, BPHL, IDH1, ANXA7, MRPS16, POLR2I, GNAS, TXNDC9, BOLA2B,
CRYZ, CCNB1, PAGR1, PSMG1, LSM5, LBR, HSD17B11, ZDHHC24, B4GAT1, CD58, PRCP, NUP85, BLCAP, SDHB, OR10H1, LOC124907782, SEMA6D, BRCA1, ABCB6, HACD3, LAGE3, SLC2A6, STUM, ATP5ME, HMGA2,
TBC1D31, BLOC1S1, SNRPF, LOC112694756, USP22, LSM3, MRPL30, GNL1, CDC20, FAAP24, SPAG4, TRAIP, TMEM50A, TSPAN4, TFDP1, DDB2, PRPF4, CDC25B, GET1, SCAND1, SLC5A6, LRPAP1, P3H4, UCHL1, METTL9,
SYNDIG1, MALT1, DBI, AGL, KRT3, TCTN1, FAIM, NAV2, COX17, ATIC, CDH22, DIP2A, LGALS1, G6PC2, WNT16, ODAD2, ENY2, OR1F1, SCCPDH, ELAC2, EIF4EBP1, PNPO, PRR11, DNMT3B, PRAMEF10,
SLC9A8, FGFR4, DSG2
